Organism: Homo sapiens
Source: Enrichr library LINCS L1000 Chem Pert
Set type: genes differentially expressed after treatment with a drug or compound
Resource: https://clue.io/

Up-regulated or higher (67):
- PSMD9 (proteasome 26S subunit, non-ATPase 9)
- CCND3 (cyclin D3)
- DCAF13 (DDB1 and CUL4 associated factor 13)
- CYTH1 (cytohesin 1)
- LSM14A (LSM14A mRNA processing body assembly factor)
- ARSL (arylsulfatase L)
- PUDP (pseudouridine 5'-phosphatase)
- MKNK1 (MAPK interacting serine/threonine kinase 1)
- UBE2J1 (ubiquitin conjugating enzyme E2 J1)
- PDE4DIP (phosphodiesterase 4D interacting protein)
- RENBP (renin binding protein)
- AKT3 (AKT serine/threonine kinase 3)
- TIPARP (TCDD inducible poly(ADP-ribose) polymerase)
- BLK (BLK proto-oncogene, Src family tyrosine kinase)
- DPM2 (dolichyl-phosphate mannosyltransferase subunit 2, regulatory)
- MARS1 (methionyl-tRNA synthetase 1)
- HAX1 (HCLS1 associated protein X-1)
- EZH1 (enhancer of zeste 1 polycomb repressive complex 2 subunit)
- ATG9A (autophagy related 9A)
- ASIC2 (acid sensing ion channel subunit 2)
- CD84 (CD84 molecule)
- ADRA1A (adrenoceptor alpha 1A)
- ASPN (asporin)
- PLS1 (plastin 1)
- AAGAB (alpha and gamma adaptin binding protein)
- AP2S1 (adaptor related protein complex 2 subunit sigma 1)
- ATP2C1 (ATPase secretory pathway Ca2+ transporting 1)
- AMDHD2 (amidohydrolase domain containing 2)
- CASP6 (caspase 6)
- RETREG2 (reticulophagy regulator family member 2)
- CCKAR (cholecystokinin A receptor)
- ARID5B (AT-rich interaction domain 5B)
- TRAPPC6A (trafficking protein particle complex subunit 6A)
- PKP3 (plakophilin 3)
- TRAPPC11 (trafficking protein particle complex subunit 11)
- PRB1 (proline rich protein BstNI subfamily 1)
- HLA-DRB6 (major histocompatibility complex, class II, DR beta 6 (pseudogene))
- ARHGAP35 (Rho GTPase activating protein 35)
- USP14 (ubiquitin specific peptidase 14)
- CFH (complement factor H)
- CALM1 (calmodulin 1)
- ATXN7L1 (ataxin 7 like 1)
- C5 (complement C5)
- IL16 (interleukin 16)
- APEH (acylaminoacyl-peptide hydrolase)
- CCDC144A (coiled-coil domain containing 144A)
- CRB1 (crumbs cell polarity complex component 1)
- ATP11B (ATPase phospholipid transporting 11B (putative))
- PPIG (peptidylprolyl isomerase G)
- AURKA (aurora kinase A)
- CAMK2B (calcium/calmodulin dependent protein kinase II beta)
- COPZ2 (coat protein complex I subunit zeta 2)
- ATF7IP (activating transcription factor 7 interacting protein)
- GSTZ1 (glutathione S-transferase zeta 1)
- IGFBP1 (insulin like growth factor binding protein 1)
- DDIT4 (DNA damage inducible transcript 4)
- CD81 (CD81 molecule)
- ZNF586 (zinc finger protein 586)
- GPR161 (G protein-coupled receptor 161)
- REX1BD (required for excision 1-B domain containing)
- DEXI (Dexi homolog)
- BAZ2A (bromodomain adjacent to zinc finger domain 2A)
- CASKIN2 (CASK interacting protein 2)
- ABI2 (abl interactor 2)
- SORBS3 (sorbin and SH3 domain containing 3)
- BTG3 (BTG anti-proliferation factor 3)
- UTP25 (UTP25 small subunit processome component)

Down-regulated or lower (27):
AKR7A3, AKT1, ANO10, ARSD, CDKN2D, DDR2, GM2A, GYS1, HLA-DRA, HTR3A, LHX1, MARF1, MTERF3, MVB12B, NRAS, PPP6R1, PTPRC, RAMP2, RBM6, REEP5, RGS10, SHB, SINHCAF, SMNDC1, TNIP1,
UBE3C, ZNF148

Gene set: CPC020 VCAP 6H-azathioprine-10.0
